Ferulic acid_NCI-H460
Homo sapiens, Harmonizome dataset Tahoe Therapeutics Tahoe 100M Perturbation Atlas

Ferulic acid perturbation in NCI-H460 cell line (Tahoe Therapeutics)

Set type: drug perturbation
Association: gene-drug perturbation associations by differential expression of gene following drug perturbation
Measurement: gene expression by RNA-seq

Increased expression (100):
- ASPH (aspartate beta-hydroxylase)
- CDH11 (cadherin 11)
- EFNA5 (ephrin A5)
- TRIO (trio Rho guanine nucleotide exchange factor)
- GBE1 (1,4-alpha-glucan branching enzyme 1)
- PDE10A (phosphodiesterase 10A)
- FNDC3B (fibronectin type III domain containing 3B)
- PSD3 (pleckstrin and Sec7 domain containing 3)
- EPB41L3 (erythrocyte membrane protein band 4.1 like 3)
- LIMCH1 (LIM and calponin homology domains 1)
- NAMPT (nicotinamide phosphoribosyltransferase)
- MCL1 (MCL1 apoptosis regulator, BCL2 family member)
- NRCAM (neuronal cell adhesion molecule)
- RASSF8 (Ras association domain family member 8)
- FLNB (filamin B)
- EEF2 (eukaryotic translation elongation factor 2)
- DYNC1H1 (dynein cytoplasmic 1 heavy chain 1)
- SPTBN1 (spectrin beta, non-erythrocytic 1)
- GRAMD1B (GRAM domain containing 1B)
- CRIM1 (cysteine rich transmembrane BMP regulator 1)
- TNIP1 (TNFAIP3 interacting protein 1)
- ESYT2 (extended synaptotagmin 2)
- PCBP3 (poly(rC) binding protein 3)
- DST (dystonin)
- PDE4D (phosphodiesterase 4D)
- AGAP1 (ArfGAP with GTPase domain, ankyrin repeat and PH domain 1)
- NEK7 (NIMA related kinase 7)
- DCBLD2 (discoidin, CUB and LCCL domain containing 2)
- NDRG1 (N-myc downstream regulated 1)
- EEF1A1 (eukaryotic translation elongation factor 1 alpha 1)
- CDH13 (cadherin 13)
- DOCK4 (dedicator of cytokinesis 4)
- TBC1D8 (TBC1 domain family member 8)
- MYOF (myoferlin)
- MGAT5 (alpha-1,6-mannosylglycoprotein 6-beta-N-acetylglucosaminyltransferase)
- HNRNPA1 (heterogeneous nuclear ribonucleoprotein A1)
- GDA (guanine deaminase)
- NCOR2 (nuclear receptor corepressor 2)
- FLNA (filamin A)
- RPL3 (ribosomal protein L3)
- SMOC1 (SPARC related modular calcium binding 1)
- CTIF (cap binding complex dependent translation initiation factor)
- PJA2 (praja ring finger ubiquitin ligase 2)
- AGFG1 (ArfGAP with FG repeats 1)
- ERRFI1 (ERBB receptor feedback inhibitor 1)
- PDLIM5 (PDZ and LIM domain 5)
- COL5A2 (collagen type V alpha 2 chain)
- SAMD4A (sterile alpha motif domain containing 4A)
- MSN (moesin)
- TGFBI (transforming growth factor beta induced)
- LAMC1 (laminin subunit gamma 1)
- TBXT (T-box transcription factor T)
- HSPA8 (heat shock protein family A (Hsp70) member 8)
- KYNU (kynureninase)
- COL4A6 (collagen type IV alpha 6 chain)
- ADGRD1 (adhesion G protein-coupled receptor D1)
- NPAS2 (neuronal PAS domain protein 2)
- CTBP2 (C-terminal binding protein 2)
- TPM3 (tropomyosin 3)
- NONO (non-POU domain containing octamer binding)
- HIVEP2 (HIVEP zinc finger 2)
- BCAR3 (BCAR3 adaptor protein, NSP family member)
- NBAS (NBAS subunit of NRZ tethering complex)
- GPRC5A (G protein-coupled receptor class C group 5 member A)
- SOD2 (superoxide dismutase 2)
- USP9X (ubiquitin specific peptidase 9 X-linked)
- LOC112694756 (uncharaterized LOC112694756)
- HELZ (helicase with zinc finger)
- COPA (coat protein complex I subunit alpha)
- FAM13A (family with sequence similarity 13 member A)
- STC2 (stanniocalcin 2)
- BHLHE40 (basic helix-loop-helix family member e40)
- MYH9 (myosin heavy chain 9)
- HNRNPA2B1 (heterogeneous nuclear ribonucleoprotein A2/B1)
- PRELID2 (PRELI domain containing 2)
- ITPRID2 (ITPR interacting domain containing 2)
- RAB3B (RAB3B, member RAS oncogene family)
- DGKD (diacylglycerol kinase delta)
- COL8A1 (collagen type VIII alpha 1 chain)
- ZEB2 (zinc finger E-box binding homeobox 2)
- PPFIBP1 (PPFIB scaffold protein 1)
- PLEC (plectin)
- DNER (delta/notch like EGF repeat containing)
- PTPRJ (protein tyrosine phosphatase receptor type J)
- AKAP13 (A-kinase anchoring protein 13)
- NCAM1 (neural cell adhesion molecule 1)
- GPC6 (glypican 6)
- ZNF292 (zinc finger protein 292)
- BIRC6 (baculoviral IAP repeat containing 6)
- ATP13A3 (ATPase 13A3)
- SDK1 (sidekick cell adhesion molecule 1)
- ITGB1 (integrin subunit beta 1)
- GRB10 (growth factor receptor bound protein 10)
- CD109 (CD109 molecule)
- WDFY2 (WD repeat and FYVE domain containing 2)
- SLC2A3 (solute carrier family 2 member 3)
- NUP58 (nucleoporin 58)
- TGFBR1 (transforming growth factor beta receptor 1)
- MTR (5-methyltetrahydrofolate-homocysteine methyltransferase)
- ELL2 (elongation factor for RNA polymerase II 2)

Decreased expression (100):
CD55, GAPDH, VIM, TMSB10, CYP1B1, TPT1, RPS6, PTMA, RPLP1, FTL, RPS24, MT2A, RPL31, HSPA5, HSP90B1, RPL35A, RPL12, PDE3A, ZC3HAV1, MDM2, PLEKHA5, NUCKS1, S100A6, RPS8, RPS19,
RPS23, RPL34, RPLP2, RPL19, RPL26, RPS29, SRGN, RPL23, DPP10, RPS14, RPS21, RPL7A, RPL9, RPL37A, RPS25, SCD, SMYD3, S100A10, TFPI2, RPL32, RPS27A, GNAS, ASH1L, RPL36A, EIF1,
SOX4, RPS13, KIAA0825, RPS16, IFIT2, RPS3, RPL36, VDAC1, TM4SF1, RPL37, NCKAP5, RPLP0, ATRX, TIMP1, RPL28, ATP5F1E, FN1, RGS2, SCN3A, B2M, CADM2, TOMM20, CALM1, S100A11, RPL5,
RBMS3, NCOA7, BASP1, RPL11, RPS28, RPL27A, WSB1, BPTF, RPS15, RPS27, SLC38A2, RPL35, RPL13A, FOXC1, EIF5B, S100A9, SLC7A11, HLA-B, RANBP17, ADGRB3, ASTN2, TBCA, UQCRB, CCNI, HLA-A
